Organism: Homo sapiens
Source: Enrichr library LINCS L1000 Chem Pert
Set type: genes differentially expressed after treatment with a drug or compound
Resource: https://clue.io/

Up-regulated or higher (106):
ACHE, ACSL5, ADCYAP1, ADH5, AKIRIN2-AS1, AKR1A1, AKT1, ANKRD12, ANXA2P1, ANXA2P2, APIP, ARHGEF18, ASF1A, BCL7B, BIRC2, CACNA1D, CACYBP, CAPN1, CCDC144A, CCNA2, CD81, CDK10, CDKN1C, CDKN2D, CEBPB,
CEP68, CETN1, CFH, CHMP1B, CLCN7, CLN3, CLU, CMAS, CNDP2, CNTNAP2, COPS7B, COPS8, CRH, CRYZ, CYP2A7P1, DIAPH1, DKFZP434A062, DPM2, DR1, DSG2, DST, DTL, DUSP22, ECEL1, ELL,
ELOVL6, ENSA, EP300, EPN2, ERG28, ETV2, FAM13B, FBXO24, FRS2, FSTL3, GHR, GLRX, GNAT1, GOLGA2, GPRASP3, GRM1, GYG2, HOXB8, HSPH1, IQGAP1, ITGA2B, L1CAM, LARP1, LOXL1, MELK,
MIA2, MRPL12, MRPL24, MYLK, NDUFAF5, NOL3, NOX4, NPAS1, NRG1, PEA15, PKIG, PKP3, PLS1, PMM2, PPIG, PRY, PTK2B, PXMP2, RASGRF1, SHC1, SMYD3, SPACA9, SPP1, SYNGR3, TIMM22,
TM4SF1, TP53BP1, TRIM13, VWA7, WDTC1, ZWILCH

Down-regulated or lower (103):
- ABCA7 (ATP binding cassette subfamily A member 7)
- ABHD17A (abhydrolase domain containing 17A, depalmitoylase)
- ACAT1 (acetyl-CoA acetyltransferase 1)
- ACOT7 (acyl-CoA thioesterase 7)
- ACSM1 (acyl-CoA synthetase medium chain family member 1)
- ACTR5 (actin related protein 5)
- ADAMTS8 (ADAM metallopeptidase with thrombospondin type 1 motif 8)
- AP1S1 (adaptor related protein complex 1 subunit sigma 1)
- APBA2 (amyloid beta precursor protein binding family A member 2)
- APOOL (apolipoprotein O like)
- ARF1 (ARF GTPase 1)
- ARL1 (ARF like GTPase 1)
- ARPC2 (actin related protein 2/3 complex subunit 2)
- ARRB2 (arrestin beta 2)
- ASMT (acetylserotonin O-methyltransferase)
- ASTN1 (astrotactin 1)
- ATP2C1 (ATPase secretory pathway Ca2+ transporting 1)
- ATP6V1D (ATPase H+ transporting V1 subunit D)
- ATXN10 (ataxin 10)
- BCL6 (BCL6 transcription repressor)
- BCLAF1 (BCL2 associated transcription factor 1)
- BEX4 (brain expressed X-linked 4)
- C8orf44 (chromosome 8 putative open reading frame 44)
- CACFD1 (calcium channel flower domain containing 1)
- CAPN2 (calpain 2)
- CARMIL1 (capping protein regulator and myosin 1 linker 1)
- CASP2 (caspase 2)
- CBS (cystathionine beta-synthase)
- CCDC59 (coiled-coil domain containing 59)
- CCL5 (C-C motif chemokine ligand 5)
- CCNC (cyclin C)
- CENPM (centromere protein M)
- CEP290 (centrosomal protein 290)
- CHI3L1 (chitinase 3 like 1)
- CHML (CHM like Rab escort protein)
- CHMP6 (charged multivesicular body protein 6)
- CNOT4 (CCR4-NOT transcription complex subunit 4)
- CPNE3 (copine 3)
- CPNE6 (copine 6)
- CTNS (cystinosin, lysosomal cystine transporter)
- CTSD (cathepsin D)
- DIP2A (DIP2 acetate--CoA ligase A)
- DNTTIP2 (deoxynucleotidyltransferase terminal interacting protein 2)
- DOC2B (double C2 domain beta)
- DPP6 (dipeptidyl peptidase like 6)
- EHBP1 (EH domain binding protein 1)
- EHMT1 (euchromatic histone lysine methyltransferase 1)
- EIF4EBP1 (eukaryotic translation initiation factor 4E binding protein 1)
- FOLH1 (folate hydrolase 1)
- FTCD (formimidoyltransferase cyclodeaminase)
- GABBR1 (gamma-aminobutyric acid type B receptor subunit 1)
- GABRG2 (gamma-aminobutyric acid type A receptor subunit gamma2)
- GABRQ (gamma-aminobutyric acid type A receptor subunit theta)
- GART (phosphoribosylglycinamide formyltransferase, phosphoribosylglycinamide synthetase, phosphoribosylaminoimidazole synthetase)
- GAS2L1 (growth arrest specific 2 like 1)
- GATA3 (GATA binding protein 3)
- GATA4 (GATA binding protein 4)
- GFRA3 (GDNF family receptor alpha 3)
- GM2A (ganglioside GM2 activator)
- GNA11 (G protein subunit alpha 11)
- GPC4 (glypican 4)
- GPR22 (G protein-coupled receptor 22)
- GRIA3 (glutamate ionotropic receptor AMPA type subunit 3)
- GRIN2C (glutamate ionotropic receptor NMDA type subunit 2C)
- GUCY1A2 (guanylate cyclase 1 soluble subunit alpha 2)
- GUF1 (GTP binding elongation factor GUF1)
- HAND2 (heart and neural crest derivatives expressed 2)
- HEMK1 (HemK methyltransferase 1, mitochondrial release factors N(5)-glutamine)
- HLA-DMA (major histocompatibility complex, class II, DM alpha)
- HOXD10 (homeobox D10)
- IKBKE (inhibitor of nuclear factor kappa B kinase subunit epsilon)
- JMJD6 (jumonji domain containing 6, arginine demethylase and lysine hydroxylase)
- KIAA0753 (KIAA0753)
- KIF14 (kinesin family member 14)
- LINC00652 (long independently transcribed non-coding RNA 652)
- LOC1720
- MACF1 (microtubule actin crosslinking factor 1)
- MRPL19 (mitochondrial ribosomal protein L19)
- NALF2 (NALCN channel auxiliary factor 2)
- NCK2 (NCK adaptor protein 2)
- POLD4 (DNA polymerase delta 4, accessory subunit)
- POP4 (POP4 ribonuclease P/MRP subunit)
- PRKACA (protein kinase cAMP-activated catalytic subunit alpha)
- PSMG1 (proteasome assembly chaperone 1)
- RAB27A (RAB27A, member RAS oncogene family)
- RAC2 (Rac family small GTPase 2)
- REX1BD (required for excision 1-B domain containing)
- RFX5 (regulatory factor X5)
- RPS6 (ribosomal protein S6)
- RRN3 (RNA polymerase I transcription factor RRN3)
- RRP8 (ribosomal RNA processing 8)
- SINHCAF (SIN3-HDAC complex associated factor)
- SMNDC1 (survival motor neuron domain containing 1)
- TACC2 (transforming acidic coiled-coil containing protein 2)
- TMCO1 (transmembrane and coiled-coil domains 1)
- TNIP1 (TNFAIP3 interacting protein 1)
- TRIB1 (tribbles pseudokinase 1)
- TSPAN4 (tetraspanin 4)
- UBE3C (ubiquitin protein ligase E3C)
- URI1 (URI1 prefoldin like chaperone)
- YJU2 (YJU2 splicing factor homolog)
- ZMYM2 (zinc finger MYM-type containing 2)
- ZNF862 (zinc finger protein 862)

Set: CPC011 MCF7 24H-geldanamycin-10.0
